# MGS1452 Murine quad calpain3 KO C3KO age11to12mo v age2to3mo GSE33931

Organism: Mus musculus
Source: Enrichr library SysMyo Muscle Gene Sets
Set type: genes differentially expressed in disease samples or models against controls
Resource: http://sys-myo.rhcloud.com/

Down-regulated or lower (49):
2310015K22Rik, A930003A15Rik, Actc1, Ccdc88a, Ccnd1, Ccnd2, Cdkn1b, Cdkn1c, Chsy1, Clmp, Col1a1, Col1a2, Col3a1, Col4a1, Col4a5, Col5a1, Col5a2, Creb3l1, Dapk1, Dnmt3a, Dpy19l1, Fbn1, Gbp7, Gm11451, Gm26740,
Golm2, Ints6l, Itm2a, Kera, Klhl13, Loxl2, Marcks, Ncoa7, Nrep, Pbrm1, Ptgr1, Ret, Rflnb, Sash1, Sema5a, Sertad4, Smad4, Smc4, Sytl2, Tceal8, Tmem45a, Vtn, Wwtr1, Zdbf2

Study: GSE33931
